MYO9B
Homo sapiens, CM4AI KOLF21J CRISPRi Gene Perturbation Atlas, Harmonizome

Up-regulated genes (278):
LRRC75B, FRMPD2, NR2E3, DRC5, SHISA9, FAM131B, ANGPT4, OVOL1, TRPC6, JAKMIP2, GAL3ST4, TMEM44, PPP1R42, BOLA2B, ICAM4, CFAP43, NOM1, LETM2, ANKRD2, G0S2, MEA1, VPS37D, PSORS1C2, LRRC27, C1R,
ZCWPW1, CBR3, COL9A2, MRO, TMED2, GLUD2, ZNF547, DNAI3, SUN2, FOXA2, HIGD1B, BCL2L10, CYP2C18, ABTB1, HRH1, MIEF2, KLF4, TMEM200C, RNASE1, TLCD2, C19orf73, TXNDC16, NFIX, INPP1, CELA3A,
SH3RF1, MMP21, DDIT4L, RAC2, SCARA5, VEGFD, HERPUD1, ACTA2, CCDC62, SIT1, TSPAN16, USP6, IL32, BTN1A1, TMEM53, LYSMD2, OXSM, KCNH1, TM4SF1, PEX5L, PDE1B, RAB37, TM6SF1, PDGFB, C9orf85,
SMPD2, EFNB1, SPATA45, IDUA, GPR68, GARIN1B, COL11A1, MMP3, PCDHA9, PCDHAC1, DRP2, PLD6, MITF, RGPD8, CFAP126, HACD1, C5orf63, HCFC2, C5AR1, TMC4, MORN3, UTP18, NPIPB2, ARFGEF1, CA11,
PPAT, ACTA1, ZHX3, SERF1A, ERICH5, PTGFR, CFAP52, SAFB, YPEL4, ZNF227, LBP, DRD3, SERPINB2, HOMER2, UCMA, FOXP3, FAM89B, IGFL3, FBXO32, CDHR2, DUSP14, TMOD1, DOCK8, CORT, HSBP1L1,
UPP2, OR14A16, LRP5, HYI, ZNF841, TM4SF4, APOL1, EIF3H, TAMALIN, ALG10B, SH3BGRL2, CCDC60, TEX19, CHSY3, SLC12A1, VASH1, ATAD3A, SLCO2A1, BRINP3, NEU4, CD70, CACNA1F, LGR6, MAGEL2, GJD2,
TMEM229B, KLHL28, CRYBA4, LYPD1, MYZAP, RSPH4A, OPRM1, SLC30A4, LGALS14, LRRC26, SPAM1, NTMT2, SDR42E2, BCL3, ARHGAP30, SLC16A11, C3, DUSP2, POMK, PPIL3, ERN2, SH3RF2, NUAK1, GLRA3, HPX,
MYO16, TTLL2, FAM240A, TMEM106C, FIMP1, ADAM33, CCDC158, MLIP, CHTF8, SIX3, ZC3H11A, SLC6A15, HIVEP3, C1orf87, SLC16A6, PIN1, SMIM41, FRMPD1, RPH3A, COMMD1, LPP, CYP3A7, ZNF287, ATF5, SLC39A4,
GRB10, GAD1, NCKAP1L, ABCA1, INHBE, SHISAL2A, SPATA21, SLC4A9, MED6, COL11A2, COL19A1, CDH6, LRRC8E, AGTR1, NXPH1, PRR29, NRG4, C7orf78, CAPN13, BEST2, BNC1, CORO1A, CLPX, GNG3, CPLX1,
NALF1, GC, INHBA, ING2, RAB3IL1, ERMN, ABHD4, MYBPHL, NRF1, SCN2B, PCDHGB5, FLRT3, EVI2A, OVGP1, DPF3, CXCL2, ZNF700, ZNF181, PPP1R1C, RTN4RL1, ZNF263, IFIT1, CAPN2, LOC124903233, BTG4,
SLC46A2, PLCD1, HHAT, CAPNS2, CAPN3, BIRC3, SAG, LY6G6D, NTF4, DIO1, PATE2, ITGB1BP2, CRYAB, RENBP, CALR3, RPRM, TAS2R42, SOWAHB, SGSH, IDI2, FAM151A, MYB, SWAP70, MCM6, MYO7B,
VPS35, IRAK3, RPL39L
